Set: Differentially Expressed 2-Week Ngn3Mettlsko GSE132323 1
Species: Mus musculus
Database: Enrichr library RNAseq Automatic GEO Signatures Mouse
Study: GSE132323
Set type: genes differentially expressed between conditions of a GEO RNA-seq study

Up-regulated or higher (250):
Abca1, Abhd15, Ace2, Adam22, Adcy1, Adprm, Alcam, Ang, Ankrd16, Apex2, Aqp4, Arf6, Arhgap29, Arl4a, Arl4c, Arl4d, Arrdc3, Arxes2, B4galt2, B4galt6, Bambi, BC030499, Bpgm, C1galt1, Ca8,
Camkk2, Cblc, Ccdc148, Ccdc152, Ccnl2, Ccr1, Cd44, Cd83, Cdh2, Cers4, Cfap100, Chd2, Chdh, Chmp1b, Chpf, Cldn4, Cnot8, Cntf, Cntnap5b, Col20a1, Cst3, Ctbs, Ctr9, Cxxc4, Cyp27b1,
Dbpht2, Ddx39b, Defb1, Depp1, Dnah9, Dnhd1, Dtd2, Duxbl1, Efcc1, Ell2, Epb41l5, Epm2a, Etl4, Fam149a, Fam171b, Fam241b, Fancc, Fbxw2, Fgf1, Fgl2, Fhip1b, Foxp1, Frk, Frzb, Gabpb1,
Galnt1, Galr1, Gjd2, Gm10443, Gm11620, Gm12689, Gm14324, Gm15427, Gm38356, Gm5537, Gm826, Gpc4, Gprin3, Gpx3, Grpel2, H2bc27, Heca, Cpd, Iapp, Ift70b, Imp3, Igfals, Il18bp, Irf6, Itpr2,
Kcnk3, Kcnn3, Kctd12b, Kif16b, Klf11, Krcc1, Lgals3bp, Lpgat1, Lrp6, Lysmd2, Macir, Man2b2, Manba, Marcks, Mars2, Med7, Met, Mgat5, Mill2, Mrpl16, Mrpl19, Mrpl43, Mrpl50, Mrps23, Mrps34,
Myt1, Nanp, Ncapg2, Nde1, Ndufa12-ps, Nebl, Nell1, Nfyc, Noxred1, Nr1i2, Nsmce3, Nsun6, Oma1, Oser1, Otof, Pam, Pamr1, Pappa2, Pcdhga1, Pcdhga11, Pcdhga3, Pcdhga8, Pcdhgb5, Pcmtd2, Pde12,
Pde3a, Pde5a, Pdia3, Pdia4, Pex11a, Phaf1, Phax, Pigk, Pigr, Pik3ip1, Plcxd2, Plppr4, Pomgnt2, Potefam3b, Ppp4r1l-ps, Ppp4r4, Ppy, Prkg2, Prorsd1, Prpf4, Prss23, Ptpn1, Ptprk, Pxylp1, Rab3b,
Rab9, Rai1, Rbm4b, Rgs11, Rgs2, Rit2, Rnase4, Rnasel, Rnf103, Rnf146, Rnf150, Rnf152, Rnf217, Ror1, Rpl36al, Rraga, Rwdd3, Sacs, Cd36, Scn3a, Serpina10, Sertad4b, Sez6l, Sfrp5, Sgpp1,
Sh3bp4, Shroom2, Sipa1, Slc16a10, Slc25a28, Slc25a51, Slc35b3, Slc60a2a, Smpd1, Socs2, Sowahc, Spon2, Spsb2, Sspn, Stau2, Stk11, Syt16, Tes, Tgm7, Tgoln1, Th, Tigd2, Timm17a, Tle1, Tlr2,
Tmcc3, Tmem167, Tmem212, Tmem255a, Tor1aip2, Tox, Tpst1, Trim62, Trmt9b, Tsga10, Tshz2, Tspan12, Ttll10, Tyw2, Upp2, Uqcrfs1, Wdr49, Wnt4, Xntrpc, Ypel4, Zbed3, Zdhhc2, Zfp386, Zfp992, Zgpat

Down-regulated or lower (250):
Aacs, Abca2, Abcd3, AC152063.15, Acly, Adam9, Adamts1, Adarb1, Akr1c19, Amer2, Ampd2, Ap2a1, Ap2m1, Arhgap36, Arhgef17, Armcx2, Atf5, Atf6b, Atp2a2, Atp2b2, Atp7a, B4galt5, Bace2, Baiap2, Baiap3,
Bcl6b, C2cd2l, Ca10, Cacna1g, Cad, Capzb, Carmil3, Cc2d2b, Cct5, Cct7, Cdh8, Cdhr1, Cdhr18, Cdk2ap2, Celsr1, Chd4, Chd7, Chic1, Clip3, Clock, Cltc, Cntfr, Cntnap2, Copa, Copb2,
Cops7a, Copz1, Coro2b, Cpeb1, Crybg3, Csmd2, Ctdspl, D130043K22Rik, D5Ertd579e, Dcun1d3, Dcx, Ddc, Derl2, Dhcr24, Dlk1, Dnajc24, Dsp, Edem1, Egfr, Eif4g2, Eif5a, Elovl2, Eml5, Ero1b, Fam151a,
Fam76a, Fasn, Fbxl16, Ffar1, Fkbp1b, Fkbp4, Flnb, Gad1, Gars1, Gc, Gbf1, Gfpt1, Gga2, Gm15387, Gm5641, Gm6374, Gm6565, Gm7334, Gnb1, Gng12, Gng4, Gorasp2, Gosr2, Gpd2, Gpr137b,
Gpr158, Grin1, Gtf2i, H3c14, Hid1, Hivep3, Hmgcr, Hspa12a, Hyou1, Impdh1, Ina, Ins2, Itpkb, Jak1, Kalrn, Kazn, Klhl7, Mafa, Kpnb1, Lasp1, Lifr, Lpl, Mafg, Magt1, Maob,
Gck, Mapk10, Mgam, Morf4l2, Mt2, Mthfd1, Mttp, Myo3a, Nav3, Ndfip1, Necab2, Nipsnap2, Nkx6-1, Nlgn2, Nnat, Nptxr, Nrcam, Ntrk2, Ogdhl, Ovol2, Oxtr, P2ry1, P2ry6, Pacc1, Pafah1b1,
Pak3, Papss2, Pard6g, Pclo, Pdcd5-ps, Pebp1, Phactr1, Pitpnm3, Pkm, Pla2g2f, Plagl1, Plk3, Polr2a, Ppp1r1a, Preb, Prepl, Prkar1a, Psmd2, Ptges3, Ptpn11, Ptprs, Pyroxd2, Rab1a, Rab6a, Raly,
Rangap1, Rasgrf1, Rcan3, Reln, Rimkla, Rnf181, RP23-9C19.1, Rrbp1, S100a10, Sack1g, Scd2, Scfd1, Scgn, Sec23b, Sec24d, Sec31a, Selenof, Selenos, Serp1, Set, Slc2a2, Slc37a4, Slc7a8, Slc9a7, Sorl1,
Spcs2, Speg, Sphkap, Srebf2, Srpra, Srsf9, Srxn1, St8sia5, Stat3, Stk26, Supt5, Surf4, Syn1, Syndig1l, Syp, Sytl4, Tbc1d16, Tceal9, Tigar, Tkt, Tmed2, Tmem215, Tmem229b, Tmem50b, Tmigd3,
Trim35, Trp53inp2, Trpm2, Trpm5, Ttyh2, Tuba1a, Uba1, Uck2, Uso1, Ust, Vapa, Vcp, Vdr, Vps35, Vstm2l, Whrn, Yif1a, Ywhae, Ywhaq, Ywhaz, Zc3h3, Zfp516, Zfp568, Zfp950, Zkscan16
